Gene list: Levobupivacaine (hydrochloride)_A549
Species: Homo sapiens
Database: Harmonizome dataset Tahoe Therapeutics Tahoe 100M Perturbation Atlas
Description: Levobupivacaine (hydrochloride) perturbation in A549 cell line (Tahoe Therapeutics)
Set type: drug perturbation
Association: gene-drug perturbation associations by differential expression of gene following drug perturbation
Measurement: gene expression by RNA-seq

Increased expression (100):
- NAV2 (neuron navigator 2)
- EEF2 (eukaryotic translation elongation factor 2)
- FLNA (filamin A)
- MYH9 (myosin heavy chain 9)
- SMAD3 (SMAD family member 3)
- TRIO (trio Rho guanine nucleotide exchange factor)
- MSN (moesin)
- ARHGAP26 (Rho GTPase activating protein 26)
- NUP58 (nucleoporin 58)
- PTPRJ (protein tyrosine phosphatase receptor type J)
- HNRNPA2B1 (heterogeneous nuclear ribonucleoprotein A2/B1)
- ITGB1 (integrin subunit beta 1)
- PLEC (plectin)
- HSP90AB1 (heat shock protein 90 alpha family class B member 1)
- TNIP1 (TNFAIP3 interacting protein 1)
- DSCAM (DS cell adhesion molecule)
- KDM7A (lysine demethylase 7A)
- UACA (uveal autoantigen with coiled-coil domains and ankyrin repeats)
- RPL3 (ribosomal protein L3)
- GPRC5A (G protein-coupled receptor class C group 5 member A)
- ADAM9 (ADAM metallopeptidase domain 9)
- RACK1 (receptor for activated C kinase 1)
- SPTBN1 (spectrin beta, non-erythrocytic 1)
- KIRREL3 (kirre like nephrin family adhesion molecule 3)
- ABTB2 (ankyrin repeat and BTB domain containing 2)
- EEF1A1 (eukaryotic translation elongation factor 1 alpha 1)
- UBA6 (ubiquitin like modifier activating enzyme 6)
- DNAJC5 (DnaJ heat shock protein family (Hsp40) member C5)
- TBC1D22A (TBC1 domain family member 22A)
- GLS2 (glutaminase 2)
- CMIP (c-Maf inducing protein)
- MCL1 (MCL1 apoptosis regulator, BCL2 family member)
- TBK1 (TANK binding kinase 1)
- HDGF (heparin binding growth factor)
- HSPA8 (heat shock protein family A (Hsp70) member 8)
- KCNMA1 (potassium calcium-activated channel subfamily M alpha 1)
- MYO1B (myosin IB)
- SF3B1 (splicing factor 3b subunit 1)
- TNFAIP2 (TNF alpha induced protein 2)
- PCBP2 (poly(rC) binding protein 2)
- CCNL1 (cyclin L1)
- TPM3 (tropomyosin 3)
- HNRNPA1 (heterogeneous nuclear ribonucleoprotein A1)
- MDM2 (MDM2 proto-oncogene)
- WDR43 (WD repeat domain 43)
- SMYD3 (SET and MYND domain containing 3)
- FGD6 (FYVE, RhoGEF and PH domain containing 6)
- PDZD8 (PDZ domain containing 8)
- NRIP1 (nuclear receptor interacting protein 1)
- PCM1 (pericentriolar material 1)
- KLF7 (KLF transcription factor 7)
- SRRM2 (serine/arginine repetitive matrix 2)
- ITSN2 (intersectin 2)
- HUWE1 (HECT, UBA and WWE domain containing E3 ubiquitin protein ligase 1)
- YEATS2 (YEATS domain containing 2)
- RB1CC1 (RB1 inducible coiled-coil 1)
- BCL2L1 (BCL2 like 1)
- CAMTA1 (calmodulin binding transcription activator 1)
- PABPC1 (poly(A) binding protein cytoplasmic 1)
- ESYT2 (extended synaptotagmin 2)
- PRPF39 (pre-mRNA processing factor 39)
- SP3 (Sp3 transcription factor)
- CD44 (CD44 molecule (IN blood group))
- MGAT5 (alpha-1,6-mannosylglycoprotein 6-beta-N-acetylglucosaminyltransferase)
- FNBP4 (formin binding protein 4)
- GBE1 (1,4-alpha-glucan branching enzyme 1)
- SFPQ (splicing factor proline and glutamine rich)
- PRRC2C (proline rich coiled-coil 2C)
- CHD1 (chromodomain helicase DNA binding protein 1)
- CEP135 (centrosomal protein 135)
- SLC35F5 (solute carrier family 35 member F5)
- XPO1 (exportin 1)
- DYNC2H1 (dynein cytoplasmic 2 heavy chain 1)
- CASC3 (CASC3 exon junction complex subunit)
- MIDEAS (mitotic deacetylase associated SANT domain protein)
- LTBP4 (latent transforming growth factor beta binding protein 4)
- CENPF (centromere protein F)
- CYP24A1 (cytochrome P450 family 24 subfamily A member 1)
- PRELID2 (PRELI domain containing 2)
- TNKS2 (tankyrase 2)
- CSNK1A1 (casein kinase 1 alpha 1)
- ECT2 (epithelial cell transforming 2)
- FUBP1 (far upstream element binding protein 1)
- KPNA4 (karyopherin subunit alpha 4)
- MACF1 (microtubule actin crosslinking factor 1)
- EIF4G1 (eukaryotic translation initiation factor 4 gamma 1)
- RLIM (ring finger protein, LIM domain interacting)
- HNRNPC (heterogeneous nuclear ribonucleoprotein C)
- VEGFA (vascular endothelial growth factor A)
- IRAK2 (interleukin 1 receptor associated kinase 2)
- ADAM17 (ADAM metallopeptidase domain 17)
- NIPA1 (NIPA magnesium transporter 1)
- CUL3 (cullin 3)
- HAPSTR1 (HUWE1 associated protein modifying stress responses)
- AKT3 (AKT serine/threonine kinase 3)
- AGPAT5 (1-acylglycerol-3-phosphate O-acyltransferase 5)
- RERE (arginine-glutamic acid dipeptide repeats)
- BLTP3B (bridge-like lipid transfer protein family member 3B)
- CSRP1 (cysteine and glycine rich protein 1)
- PDE8A (phosphodiesterase 8A)

Decreased expression (100):
- GAPDH (glyceraldehyde-3-phosphate dehydrogenase)
- TMSB10 (thymosin beta 10)
- FTL (ferritin light chain)
- PDE4D (phosphodiesterase 4D)
- ACTG1 (actin gamma 1)
- MT2A (metallothionein 2A)
- VIM (vimentin)
- AKAP12 (A-kinase anchoring protein 12)
- ANXA2 (annexin A2)
- RPS19 (ribosomal protein S19)
- RPLP1 (ribosomal protein lateral stalk subunit P1)
- IGFBP4 (insulin like growth factor binding protein 4)
- RPS6 (ribosomal protein S6)
- TPT1 (tumor protein, translationally-controlled 1)
- BASP1 (brain abundant membrane attached signal protein 1)
- KRT81 (keratin 81)
- RPS16 (ribosomal protein S16)
- PTMA (prothymosin alpha)
- RPS24 (ribosomal protein S24)
- EIF1 (eukaryotic translation initiation factor 1)
- MT1X (metallothionein 1X)
- S100A6 (S100 calcium binding protein A6)
- PAPPA (pappalysin 1)
- S100A10 (S100 calcium binding protein A10)
- IGFBP3 (insulin like growth factor binding protein 3)
- RPS27A (ribosomal protein S27a)
- AKR1C2 (aldo-keto reductase family 1 member C2)
- EXT1 (exostosin glycosyltransferase 1)
- HSPA5 (heat shock protein family A (Hsp70) member 5)
- TM4SF1 (transmembrane 4 L six family member 1)
- RPL12 (ribosomal protein L12)
- CA12 (carbonic anhydrase 12)
- ATP1B1 (ATPase Na+/K+ transporting subunit beta 1)
- NAP1L1 (nucleosome assembly protein 1 like 1)
- EFNA5 (ephrin A5)
- PITPNC1 (phosphatidylinositol transfer protein cytoplasmic 1)
- RPL19 (ribosomal protein L19)
- KDM3A (lysine demethylase 3A)
- RPS5 (ribosomal protein S5)
- CD55 (CD55 molecule (Cromer blood group))
- RPS3 (ribosomal protein S3)
- RPLP0 (ribosomal protein lateral stalk subunit P0)
- SERPINE1 (serpin family E member 1)
- RPL31 (ribosomal protein L31)
- RPL26 (ribosomal protein L26)
- EIF4A1 (eukaryotic translation initiation factor 4A1)
- PHLDB2 (pleckstrin homology like domain family B member 2)
- STC1 (stanniocalcin 1)
- EHBP1 (EH domain binding protein 1)
- RPL28 (ribosomal protein L28)
- RPS8 (ribosomal protein S8)
- RPL35A (ribosomal protein L35a)
- RPL37A (ribosomal protein L37a)
- RPS11 (ribosomal protein S11)
- RPL23 (ribosomal protein L23)
- KYNU (kynureninase)
- KCTD9 (potassium channel tetramerization domain containing 9)
- ZSWIM6 (zinc finger SWIM-type containing 6)
- DOCK5 (dedicator of cytokinesis 5)
- NDRG1 (N-myc downstream regulated 1)
- ZBTB20 (zinc finger and BTB domain containing 20)
- RPL34 (ribosomal protein L34)
- IER3 (immediate early response 3)
- RPS21 (ribosomal protein S21)
- RPLP2 (ribosomal protein lateral stalk subunit P2)
- SLC38A1 (solute carrier family 38 member 1)
- ARL6IP1 (ARL6 interacting reticulophagy regulator 1)
- RPS29 (ribosomal protein S29)
- RPL13A (ribosomal protein L13a)
- ASPH (aspartate beta-hydroxylase)
- RPL8 (ribosomal protein L8)
- HSP90B1 (heat shock protein 90 beta family member 1)
- RPL7A (ribosomal protein L7a)
- RAB1A (RAB1A, member RAS oncogene family)
- RPL38 (ribosomal protein L38)
- RPS13 (ribosomal protein S13)
- RPL18 (ribosomal protein L18)
- IFI6 (interferon alpha inducible protein 6)
- KRT7 (keratin 7)
- PGK1 (phosphoglycerate kinase 1)
- BTG1 (BTG anti-proliferation factor 1)
- RPS23 (ribosomal protein S23)
- ERO1A (endoplasmic reticulum oxidoreductase 1 alpha)
- RPL32 (ribosomal protein L32)
- TANC2 (tetratricopeptide repeat, ankyrin repeat and coiled-coil containing 2)
- TKT (transketolase)
- MARCKS (myristoylated alanine rich protein kinase C substrate)
- CSGALNACT1 (chondroitin sulfate N-acetylgalactosaminyltransferase 1)
- CEMIP (cell migration inducing hyaluronidase 1)
- ABL2 (ABL proto-oncogene 2, non-receptor tyrosine kinase)
- SP100 (SP100 nuclear body protein)
- COXFA4L3 (cytochrome c oxidase associated subunit FA4L3)
- PKM (pyruvate kinase M1/2)
- EPAS1 (endothelial PAS domain protein 1)
- KLF6 (KLF transcription factor 6)
- RAI14 (retinoic acid induced 14)
- BHLHE40 (basic helix-loop-helix family member e40)
- ARIH1 (ariadne RBR E3 ubiquitin protein ligase 1)
- AP2B1 (adaptor related protein complex 2 subunit beta 1)
- RPL27A (ribosomal protein L27a)
